CRCGN017_MCF10A.TP53.M_24H:C20
Homo sapiens, Harmonizome dataset Carcinogenome Chemical Perturbation Carcinogenicity Signatures

mitoxantrone 3.33 um perturbation at 24 h in MCF10A.TP53.M (Carcinogenome)

Set type: small molecule perturbation
Association: gene-small molecule perturbation associations by differential expression of gene following small molecule perturbation
Measurement: gene expression by L1000 assay

Increased expression (1000):
MCOLN1, PLA2G15, FOXO4, ALDOC, PMAIP1, ATF5, FZD7, TRIB1, GADD45B, DUSP14, BECN1, TERF2IP, H2BC12, CCL3L3, ATF3, PTGS2, PAF1, TIMP2, CALCOCO1, SMG8, ABHD4, SPATA2L, RBKS, TMUB2, MAD2L1BP,
DDB2, CNRIP1, DNAJB2, ZBP1, TRIM21, IGFBP3, GATA2, TMEM59, OXSR1, DHRS2, APOL2, OASL, IP6K2, CTSL, PRAF2, SAMD9, YIPF1, DHX58, ZNF14, CEMIP2, CCNA1, IFI27, SLC35B1, GDI1, ELSPBP1,
S100A13, ISG15, ID2, VAT1, IRF7, ACAA1, GCC1, RELB, CEBPA, PHKG2, STXBP2, SLC25A4, LIN37, CSRNP2, DYRK3, LGMN, SNIP1, BORCS8, P4HA2, ATG2A, H2AC6, EFNB1, RMC1, RNF103, IFIT3,
KDM6B, RNF25, TEX14, BSDC1, CXCL2, H2AC19, MTCH1, SKIC2, PDK2, DNAI4, TNF, TXNL4B, IRF9, CHIC2, IL23A, IFI6, ZNF232, EGFL6, CLDN1, CDKN1B, SAFB2, PSMD2, H1-2, OAS2, UBQLN2,
ERCC3, TNFAIP8L2-SCNM1, MYO1F, SARAF, TMEM140, LMAN2L, TMEM45A, LSG1, FURIN, ALAS1, PIGT, LOC124905743, HAO2, NUP62CL, UBE2L6, SLC25A44, TRIM45, UBE2A, TBC1D17, TSGA10, TNFAIP1, LILRB5, ARID5A, CCP110, SHFL,
ZNF646, DOHH, AP1G1, CNPY3, CMTR1, CSF3R, LSR, SEC61A2, CLEC4M, GUSB, RNF122, SMIM10L1, HSPA1A, ZNF432, BNIP3L, GPATCH3, LCAT, MAP1LC3B, APOL1, IRF1, USP11, UBE2Q1, HMOX1, IFIT2, SDF2,
ANKRD37, SERPINE1, HCAR3, KCNK1, RSAD2, TRNAU1AP, SH2D2A, RCE1, TICAM1, DRC3, USP18, TNFSF9, HNRNPC, OAS1, PAGE1, USB1, YPEL1, JOSD1, SCAND1, TRIM62, WFS1, TBX3, IL12RB2, FAM13B, GOLT1B,
TINF2, CCL4, CDPF1, CCL20, MISP, ABCC5, PGK2, ADGRD2, ABHD6, ATP6V0D1, GABARAPL1, H2BC5, POU4F2, SDC3, TUFT1, HEXIM1, FAM110D, CRYBB1, NCF2, GLRX, ZNF267, SETD1A, ICAM1, KRT75, WDR44,
CANT1, MAGEA8, PSMC3IP, H2AC25, OS9, CDIPT, CYB5R2, PPP1R15A, TSPYL2, MON1B, PROZ, HSPA1B, ROM1, TRAF6, SUGP1, DERL1, CTSA, SGTA, HECTD3, FAM53C, ADAM7, STBD1, APOL6, TAF1C, APOL3,
BCL9, SLC9A5, BNIP3, KIAA1614, HOXD1, PSMB10, CITED2, DNAH17, MEA1, GALNS, CDK11A, CXADR, LOC114841035, SLCO3A1, LY6G5C, TJAP1, PDLIM1, ATG13, ARMCX5-GPRASP2, MIS12, RIGI, ACADS, CROT, SUPT7L, TSPAN6,
USP36, G6PC2, KCTD13, IL1B, ASPHD1, TXLNA, TMOD1, CCDC92, LRPAP1, WHRN, PPM1D, STAT1, TCHH, SYNC, ESYT1, IZUMO4, STARD3, DDA1, NDRG1, MYL6, AGRP, RBM22, CATSPERH, PHF1, TRAFD1,
SYF2, FKBP6, EIF1B, TBX21, CYP24A1, AOPEP, DZANK1, ALK, IGHMBP2, CHRNA9, FAM32A, CADM1, CHRNA10, DUSP10, LZTR1, PMP22, PPP2R5B, PRKRIP1, PCBP3, MED9, CD55, SERF1A, KRT17, FBXO46, TGFB3,
JUND, SOX4, DNAI1, CIDEB, ULK1, SCAMP4, AP5Z1, SF3B4, MOCS3, TCF15, NHLH1, GFOD1, SEC14L4, ARHGEF18, CYSLTR2, FABP2, CASP7, APH1B, MAGEA9B, FASTKD5, FGR, WFDC2, NINJ1, CDKN2B, BRME1,
IL36G, RNF11, ZKSCAN7, MAPK7, CNPY4, MYD88, DLX2, ZNF222, GTF2E1, H2BC4, YIPF3, RABEP2, CDKN2D, GTF2B, PHF21A, DEFB126, ZXDB, MAIP1, MAF, ELAVL3, SLC9A8, EN1, PINK1, ZNF79, HMG20B,
WRNIP1, GPATCH1, CLSTN2, ZBTB39, H2AC7, MOSPD1, CD300A, BABAM1, ZNF536, TTC4, MARCHF2, IER5, SUCO, ARVCF, STXBP1, FUT5, SAMD14, ERBB4, TBCC, DUSP11, RNF40, GBA1, WIPI1, CD37, KLHL26,
TOR1B, PKDREJ, CYP26A1, ENTPD2, DDX43, NUDC, SNAPC2, CCDC28A, SRD5A2, TDRD7, HOXB5, WDTC1, TRIM36, JUN, DRAP1, CHST4, HOXD11, MX1, SLC4A1AP, CDKN2C, OSER1, KLK1, LRRC49, ISG20, YJU2B,
SP140L, RCBTB2, DKKL1, CERS4, ACKR3, RPF1, C2CD2L, ABHD8, CDH22, ADAP2, ABCB6, DNASE2B, AIRIM, MYOM2, RNF19B, ZNF821, NDST4, ARHGEF2, NFKB2, MSX2, TCEAL2, KLHL21, RTP4, FEM1C, SAYSD1,
BTN2A1, WDCP, CASP9, LIMS2, CDC34, OGFR, WDR73, C6orf89, BBLN, ESS2, DNAH7, OXCT2, STAT2, IST1, ZBBX, ATG4B, COG4, INPP5K, H2BC21, COLEC12, NXPH4, HERC5, SERPINB8, CNPY3-GNMT, ASIC3,
PFKFB2, AUP1, TMED1, TKTL1, ACTR8, PYHIN1, FHL2, RNF167, TRIM49D2, COQ10B, SDCBP, MORF4L2, NRIP3, CIC, RHBDD3, ZFPM1, SMPDL3B, MBNL3, UCN, ADAMTSL2, PI3, ZNF200, ZDHHC11B, ISCU, IGFALS,
ST6GALNAC2, CHST5, NCSTN, MAFB, FAM174B, PIGV, H2BC9, SLC25A38, TWIST1, TOB1, ZNF45, CXCL6, RIPPLY2-CYB5R4, SHARPIN, IFIT1, DHX8, RPGRIP1, PSMD4, PGRMC1, CDKN2AIP, FASLG, CAMTA1, ACP2, KLHL25, FARP2,
RUNDC3B, SLC25A23, SCAMP2, SLC49A3, DHX40, CXXC4, SSTR3, CHMP1A, TAF11, PIEZO2, SEMG1, PODNL1, LGALS9C, VCX3A, CFAP45, ACADM, TMEM127, RTL8A, UFM1, GPR137B, IFNB1, NCDN, QRICH1, ZCCHC2, ATOSB,
NACAD, GTF2F1, HEXA, CCL5, ADGRE5, XAB2, FBXO41, ULBP2, TUBB2B, FXR2, ABHD3, EFCAB6, SRP19, CRLF1, GABARAPL2, LDB2, LRRC8E, PHTF1, IFT25, STAB2, SLC8B1, CLN3, SENP2, MFGE8, DAZL,
IFT70A, IFI44, SLC10A3, PLPPR4, SQSTM1, THAP10, TFIP11, CYP4F11, MAP1LC3C, SH3BP5, FAM110B, KHDC1L, CRISP1, HSD17B14, IRGQ, LZTFL1, DMPK, CHRNA6, ZNF212, PDGFA, HTN3, CCNE1, PCDHA10, NPFFR1, MAP9,
MARCO, TCIM, TOP3B, ZNF574, IFIH1, SCIN, ZBTB40, MMP24-AS1-EDEM2, CASP8, STX4, SLC38A3, DCAF15, DERL2, MAP2K3, SULT1A2, PCDH8, WNT11, FUCA1, DCTN2, FKRP, GZMM, ADGRG2, ORC6, CENPT, FAM117A,
CEMIP, RND2, FDXR, NAGK, SEPHS2, DEDD, ZNG1A, SCPEP1, PNPLA2, LHB, PLD3, BRF2, IDS, TTLL7, VCPKMT, SOX3, AGBL2, SYCP1, ZC2HC1C, F8A2, H2BC3, CCR9, RETREG2, SSUH2, PAX8,
HTR6, CTAG2, HPD, FGF12, TSPAN7, ACTMAP, FMNL1, ANO2, AJAP1, TNFRSF11B, CD180, NGFR, FAM90A1, ZNF358, DUSP8, MICAL1, VSX1, KRT3, ATG101, CYP26B1, VAMP1, C2CD3, PLEKHF1, ZBTB3, TLE6,
DAPK3, RAP1GAP, CX3CR1, MADD, ZMYND10, PLCB3, SYT12, SNRNP35, SLC34A2, BCAS2, MAP6D1, KCTD2, MC4R, SLC22A1, SDK2, FMR1, DUSP9, FST, PCDHGA11, CALB1, GADD45A, RBMY1J, NCF1, EGR4, ZNF75D,
GNLY, KLF13, PNRC2, NPR1, FOS, ATP6V0B, MYNN, CCDC9, MAGEL2, PEG10, GCH1, CCN3, NECAP2, SLC6A1, ALPK3, DHX38, KLHL36, SNF8, IKBKE, CCDC106, CSAD, ZFTRAF1, IL24, DIAPH3, STEEP1,
HSD17B6, CNGA3, INHBC, PCSK2, IL6, DIABLO, ZCWPW1, ADAMTS12, PICK1, SLC12A6, TRANK1, DNAI7, VWA5A, ETNPPL, CCL8, KLF10, ANAPC2, ETV7, ZBTB48, MEFV, PLAC1, RGS6, ZNF446, TAOK2, OVCA2,
LTB4R, KLHL24, ISCA1, LYPD1, CARD9, INHBE, MINDY1, B4GALNT1, HHLA2, SRP14, VPS35L, OCA2, DNALI1, RRAGA, NMNAT2, IKBKG, C5AR1, TSPY2, CFAP44, ZNF444, SHC2, OSR2, BET1L, TTC21B, LOC102723713,
EDDM3A, MAGEA6, BRDT, KATNIP, CYP39A1, LOC102724652, BANP, ARHGAP29, DKK2, PLEK, ACHE, AEN, PIGQ, PCYT1B, NGRN, CYB5R1, BMP7, SCN1B, ZSCAN16, TOX4, PPME1, GNAI1, PIP5K1C, CHMP5, TRIM11,
GNG7, CCDC71, SLC2A8, RECQL, EFNA1, NDRG4, CXCL8, S1PR2, ATP1B1, USP29, FNDC11, APOC2, TP53BP2, PDE6A, CD5L, TNFSF10, HPSE, TPM1, PPFIA3, ALOX5, BSCL2, RAD51AP1, SHCBP1L, MYOG, IRF3,
ATP6AP1, COL9A2, DBF4B, RNF19A, MXI1, DYRK1B, MBD1, H4C15, CCDC82, MUL1, IFT22, AKR1D1, TENT5A, SLC29A3, PCDHGA9, FETUB, KCNJ2, GCC2, ABCD1, PRR14, ARMCX3, TREM1, HTR2B, HMX1, BTN2A2,
MYLK, SLC31A2, RANBP3, ZC3H12A, CCDC33, ZNF668, CNKSR1, ADO, CYP1A2, CRX, TYK2, CEP76, EDDM3B, ZNF197, BBS4, QSOX1, SLC36A1, NME5, PLEKHA4, KBTBD4, CCDC121, RIPPLY3, CHPF, HUNK, KCNJ14,
DOK2, ARMCX1, RASSF1, SIGLEC1, PIGA, TRPM4, TMEM184C, BEST1, MMP7, HSPA2, FRS3, LIG4, SLC12A3, SMPD1, LOC128125814, CHKB, ZNF688, FBXL18, GPR19, SPANXB1, PPM1E, SGCB, RING1, TUBG2, RDH16,
SPAG1, KDM8, DNAH2, CDK2, KCTD17, HOXD3, CCDC181, MLLT11, NPHP4, GPR25, SPI1, SAP25, LRAT, C4BPB, UPK3A, ARHGAP4, APOF, KCNS3, NR5A1, PPP4R3B, TMEM94, TERF2, DNAH6, CRISP2, DDX60,
SIAH1, SMIM40, IL17RA, PRR13, ATMIN, SAA4, HERC6, ADAM2, CRIPT, SLCO5A1, H2AC11, SCN9A, TBC1D31, PPP2R2B, DNAJC28, EXO5, SARM1, SOX30, MMP10, AQP8, COL1A1, APBB3, CIRSR, H2AB2, SLC38A12,
BMP2K, KCND1, LILRB4, CFB, ZFY, HHAT, IFI35, RNASE7, PITX3, RNF113A, TMPRSS5, ZSWIM8, PLGLB2, MIER2, ARSA, CD160, CACNA2D2, PINLYP, HMGN5, IER3, DRD1, GRN, NXF2B, ZNF580, CACTIN,
HDAC9, CLDN10, CHP2, POLR2K, PRSS50, DCTN1, ZNF345, DND1, TULP2, NTAN1, DNAAF11, PROX1, KLF4, GNAT1, RANGAP1, CHMP1B, MX2, MMP3, APBA3, GPER1, TTC23, AP1G2, IFI44L, FOLH1, H2BC11,
LOC124906280, CCL23, DGKE, FOSB, PTP4A3, UBFD1, BCAS1, GSG1, IL11, OTUD3, EOLA1, CCDC93, SUPT6H, KIAA0319, CYP21A2, PPIF, FUZ, TTYH1, TLE5, BAG6, FAM50B, CHD9NB, INO80B, RAB4B, DGKB

Decreased expression (820):
DDIT4, PCBD1, CRTAP, MRPL12, ASCC3, TM9SF3, PSMG1, TMEM109, TIMM9, MSMO1, C1QBP, CLNS1A, TSEN2, EPRS1, MNAT1, NCK2, BZW2, ECD, UBE3C, GPHN, LBR, MYC, MRPS16, DNM1L, PPA1,
WAPL, DCTD, NUP37, NME4, IGFBP7, DERA, ATP6V1D, B4GAT1, CPNE3, XPNPEP1, PYCR1, PSRC1, MPZL1, ELOVL6, GPD1L, IARS1, ANXA7, CCNB2, ENOPH1, PARP1, RUVBL1, CUL1, MAP3K5, ZFAND1, TAC4,
EIF3E, ABCE1, PLK1, FKBP5, HMGCS1, MRPL3, MTREX, ANXA2, AKT1, SNX5, ANAPC1, DHRS7, RIOX2, TKT, NPM3, CSE1L, RPIA, COMMD10, SETD5, RBMX, ACOD1, MMS19, CCT6A, RHOT1, NIT2,
DNAJC24, CNIH1, EIF2B3, TCERG1, NHP2, MSRA, DDX50, NARS2, NDUFS4, CCNA2, TFB1M, PSMD14, AARS1, TBC1D5, CLOCK, PPA2, VDAC1, LYPLA1, SLK, PRKDC, THAP11, TMEM168, PDS5A, FBXO17, SCARB1,
DSE, UQCR10, BRD7, PPP1R26, APPL1, ELP4, SYPL1, ERH, CDK7, RAD50, SLC37A4, SMYD2, IPO7, APOO, XPOT, PUM2, NUP43, LDHD, COQ3, CHEK2, WWC2, AK4, CDCA4, SLC35F2, SMARCC1,
LSM6, LRPPRC, DLGAP5, UBR5, MRPL42, NUP205, GALNT11, SLC25A13, NAT10, DCPS, FER, SSBP1, MED28, CUTC, CDC20, GMPS, PUS1, SKIC3, TUBGCP4, PGM1, IMPDH2, MCTS1, PRMT3, SQOR, THG1L,
COG5, MRPS33, MRPS27, NAA15, PDSS1, AVEN, PUS7, NCAPD2, MDFIC, NSMCE4A, MAPK13, PCDHB11, APEH, SNUPN, SCD, ARHGAP10, EP400, DDX10, PHKB, PPARG, RBM6, IDE, IARS2, MRPL19, NOC3L,
EXOC2, XPO1, SLIRP, MKRN2, GART, ANKRD17, SERPINB1, THEM6, CCT4, MSN, ALDH18A1, SRP72, GDI2, NR3C1, TRAPPC4, HAUS4, PTPN12, TRAF5, COPS5, ACSL3, PHACTR2, ZBTB16, LARP1, NBAS, PAXIP1,
CDCA3, STOML2, MTFR1, MTERF3, WDR12, UCK2, FBXL5, INSIG1, DYNC1H1, POLE2, WASF3, GCSH, AIMP1, ARL5A, EPHB2, LSM2, CLTC, MPST, ARPC1A, THYN1, PYGL, TSKU, DUS1L, MAN2A1, TBCA,
SLC2A4RG, CYREN, SLC30A9, BLMH, GTF3C3, MTHFD1, TRAP1, HSDL2, ADSL, SEPTIN9, SH3D19, ITGAE, KIF11, MBOAT2, CDK6, RBM28, LARS1, RUVBL2, VPS26C, FAF1, LYPLA1-TCEA1, NSMAF, TTC27, GTF2E2, LRBA,
GPSM2, ELAVL1, CDK4, GSTO1, MRPL48, PEX7, ANP32B, TMEM243, DSG2, CSTF3, METTL8, THOC7, CCNC, TATDN2, ARFGEF1, USP14, HDDC2, MAP4K4, TOP2A, TMEM126B, LYRM4, HMGA2, TRMT11, HEATR1, MAT2A,
KPNA3, CMPK1, HMMR, FBL, HACD3, LARP4B, SDHB, SLC25A2, IMPDH1, SET, RRP1B, DLAT, PCNA, ANAPC10, NTHL1, ANKRD27, COASY, SNRPA, PDCD2, GSK3B, NUDT3, ATP5PO, RMND1, UCHL5, BLVRA,
RSL24D1, LMNB1, AMDHD2, PFAS, SUCLG2, FERMT1, NOP16, GNPAT, SEPHS1, MBNL1, PRKAG2, MEMO1, NPM1, SENP6, ABCC4, KYAT1, INTS8, EIF2D, ZNF282, MGAT4B, CLCC1, TRIM44, TAOK3, VRK2, CAND1,
SMAP1, MAP3K4, SETD3, BOP1, NEDD4, STN1, PSMA3, IGF2BP2, RPL18, CAV2, PMS1, ITGA10, DNAJC15, POT1, EIF4B, RPL35, SEC23IP, OLA1, SYNE2, CRNN, PCOLCE2, CD58, EGFR, LOC124907782, MRPL58,
RAN, ALG9, PUDP, INPP4B, SEC24B, DEK, HMGN4, HNRNPA2B1, TMEM165, STUB1, DDX54, GOLGA3, HNRNPDL, KIF2C, FBXL4, KIAA0586, DDX46, LAPTM5, NSD1, EIF2S3, XRCC5, WDR43, RAPGEFL1, TULP4, NCAPD3,
MAD2L1, ALG8, MRPS7, SEPTIN7, PCMT1, COX16, RAP1GDS1, SUMF2, DNAJB1, GMDS, EIF2S1, MRPS35, KIF2A, VWA8, LRRC20, NUSAP1, RSAD1, TGFBR2, EIPR1, ADH5, VTI1B, DHX29, YARS1, U2SURP, JADE1,
SEH1L, PITX1, PHC2, CERS6, POLA1, TOP2B, CNOT2, MAPKAPK3, TIMM23, SNRPD2, CAPN15, SOAT2, DNMT1, TMED10, UIMC1, SIRPG, GET1, PRMT1, GTPBP6, TRIB3, SUSD6, NDUFA10, GNB1, UFSP2, STX1A,
FOXO3, DDX1, AREL1, NDUFB6, LAMB1, PPP2R5E, HILPDA, PDZD8, MAPKAP1, PSMB1, TAF15, DCAF10, ANP32A, AXL, ANXA3, NLE1, GRSF1, SCMH1, CSK, ASNS, RPL10A, ZBTB38, USP7, IBTK, MRPL15,
ATG3, PON2, ATIC, CCSER2, E2F5, CENPX, PFKP, GALE, RAD23B, UAP1, NUCKS1, USP13, DENND4C, FAM114A2, HPRT1, KYAT3, CCT7, PCDHB16, EBNA1BP2, LOC124905557, NUP133, IPO5, S100A14, CDC123, PARVB,
MKI67, FKTN, PAFAH1B3, SAE1, CYP51A1, NIPSNAP2, BARX2, CCNF, COQ2, SULT2B1, HNRNPA3, EXOSC5, CKAP5, MRPL16, SPC25, POMK, HSD17B11, ZFYVE21, HADH, KIFBP, IL16, ZMYM1, ANXA1, TDP1, MCUR1,
C2CD2, TSC22D3, COPS4, NOP53, CEP83, TASOR, CAPN7, DET1, BACE2, POLR3K, FAM216A, ADCY7, GRB14, MCM6, ECI1, NUP210, CLIP1, RPL6, ERAP2, TARBP1, BCAP29, PAICS, STEAP1, MRPL24, MRPL11,
ZNF148, HLA-DRB4, UBA5, MGA, EIF3B, ACTN1, TNPO3, AATF, ANO10, CEP63, NME1, BMPR1A, CCNB1IP1, LTA4H, PPRC1, ASPM, UBE2K, HNRNPF, FCER1A, NAE1, FABP5, SLC25A3, APIP, PIGH, APBB2,
AP1AR, CASC3, NDUFB2, SLC25A46, UTP20, COPZ1, ZMYM4, FOXK2, CDKN3, TRAF3, UROS, GFUS, FJX1, CCNI, SMARCA4, COX10, SLC39A4, POGK, PTK6, GNAQ, VPS35, TBL1XR1, KANK1, LETMD1, FLOT2,
RABEPK, BORA, MAP7, PTER, GSTM5, CEP57, CHCHD3, AGPS, RAC2, LRIG1, GIN1, TBC1D1, PRRC2B, URI1, DARS2, DUS4L, JAK1, ITGA6, TM7SF3, NUDT9, CD33, ASB13, TNIK, RDH11, DHCR7,
SULT1C4, ANKS1A, EIF4EBP1, ESD, CUX1, TRIM27, ATP13A3, PTPN11, GRHPR, PRPF19, PIK3R1, ADNP, RPS5, HSPD1, DHRS3, DPH5, MTDH, RPS25, CPSF6, SPATS2, ENG, PPIP5K2, SLC7A1, SLC27A5, ERBIN,
AK1, UTRN, CRLF3, TBCE, FKBP1A, LPP, HMGCR, EHBP1, AK6, RPS7, TMEM267, EIF4E, RBL2, ZMYND11, FDFT1, WDR1, ARB2A, NSD2, MTIF2, JPT2, PSME1, VCAN, SNX3, CRYZL1, PIBF1,
UGP2, BARD1, AHNAK2, ATP5MJ, AP3B1, FKBP3, TXNRD3, EIF3M, VBP1, ZNF277, SEC61A1, CD163L1, DNPH1, AP1S1, SREBF1, SLC35D2, MRPL23, PSMB8, ZNF32, PTK2, NUP54, CUEDC2, NAT9, NMD3, OXSM,
CCNG1, NCOA4, METRN, CTBP2, GTF2H5, TMCC1, OSGEPL1, AXIN1, CWF19L1, TBC1D4, NPR2, UBE2N, TMEM33, ABL1, FASTKD3, NCALD, FASN, PBK, DYNC2I1, AP2B1, UCHL3, HGH1, UBA2, COG2, HMOX2,
CENPA, CDK8, NARS1, TOMM70, SINHCAF, NFKB1, ECPAS, PURA, MMP14, SLC25A32, PTDSS1, JADE2, HMGN1, PER1, RNF14, SRMS, GAPVD1, ACOX2, ZFC3H1, MRPS17, PHF2, RNF130, CHD9, RPL29, KIF15,
LSM14B, AURKA, AMMECR1, ATP5F1C, GLRA2, CDC42BPB, MRGBP, CBFB, TRIP13, BRD3, DEAF1, HIVEP2, EEF1E1, HNRNPAB, ATP5F1A, ITPA, ADAM15, PSPH, DVL1, PIGO, AIMP2, TTC3, TSPAN14, ZNF106, HACD2,
SLC29A2, ANAPC15, POLR2G, CTPS2, DENND1B, TMPRSS11D, RSU1, PPP3CB, AVL9, UQCRC2, NCAPG2, ZNF26, PIK3CB, SLC16A7, ENO1, BMPR1B, MDN1, SLC41A3, QRSL1, SLC19A1, STAU2, SEC16A, PAPOLA, TMEM135, G3BP1,
B4GALT6, ATP7B, RMDN1, RNF103-CHMP3, METTL9, MLH3, KIF20A, RBMS3, SEMA4D, RHCG, THAP12, BCL7B, CSNK2A2, NUDT21, RPL31, HOXC8, ALDH7A1, ASAP1, DEPDC1, PMPCA, PARN, MATR3, ENPP2, TMPO, HEATR3,
PARPBP, NEK9, SNRPD3, NOL8, BICD2, AUTS2, MKKS, PHB2, MAPK9, ADGRA3, CEP170B, SIM2, HAT1, BID, TCTN3, USO1, PAK1IP1, CLN6, RPP40, HNRNPD
